Organism: Homo sapiens
Source: Harmonizome dataset Tahoe Therapeutics Tahoe 100M Perturbation Atlas
Set type: drug perturbation
Association: gene-drug perturbation associations by differential expression of gene following drug perturbation
Measurement: gene expression by RNA-seq

Increased expression (100):
CD44 GBE1 TRIO NDRG1 FNDC3B FAM13A EEF2 RUNX1 ELL2 PABPC1 MYH9 SERPINE1 MT2A MDM2 ZNF292 SGIP1 SMAD3 NFE2L1 HSP90AB1 SLC2A3 CENPF ADGRB3 FLNA NAMPT NAV2
PLOD2 NR4A3 PTEN RPS12 NOTCH2 FTH1 RPS2 VEGFA TIMP2 EPAS1 ARRDC3 PCBP2 HIVEP2 BHLHE40 PPFIBP1 PFN1 ITGB1 SPTBN1 NUP58 HILPDA YEATS2 ROBO1 PDE4D IMMP2L CYB5R3
PRELID2 MYOF ZNF638 SLC2A1 HSP90AA1 COL5A2 STAT3 MSN C1D SPAG9 METTL15 RPL37A LDHA TFG TNS1 ANKRD12 SFPQ AKAP9 CCNL1 CUL3 HMGA1 SET HELZ ASCC3 SOD2
RPL23 MXI1 MAGI2 CHD1 CSNK1A1 ERO1A KIF5B TNFAIP3 CTNNB1 ANKRD17 PKM DAB2 DSCAM ZSWIM6 RB1CC1 RAB8B OGA TOP2A KDM2A TNFRSF10B DDIT4 PLPP3 HNRNPA1 HMGB2 ETS1

Decreased expression (100):
- HSPA5 (heat shock protein family A (Hsp70) member 5)
- INHBA (inhibin subunit beta A)
- COL1A1 (collagen type I alpha 1 chain)
- ADAMTS6 (ADAM metallopeptidase with thrombospondin type 1 motif 6)
- AKAP12 (A-kinase anchoring protein 12)
- MMP1 (matrix metallopeptidase 1)
- HMGA2 (high mobility group AT-hook 2)
- STC1 (stanniocalcin 1)
- AHNAK (AHNAK nucleoprotein)
- PRKG1 (protein kinase cGMP-dependent 1)
- HSP90B1 (heat shock protein 90 beta family member 1)
- EMP1 (epithelial membrane protein 1)
- GAPDH (glyceraldehyde-3-phosphate dehydrogenase)
- COL1A2 (collagen type I alpha 2 chain)
- TPT1 (tumor protein, translationally-controlled 1)
- COL6A3 (collagen type VI alpha 3 chain)
- CAVIN1 (caveolae associated protein 1)
- FN1 (fibronectin 1)
- ADAMTS12 (ADAM metallopeptidase with thrombospondin type 1 motif 12)
- GREM1 (gremlin 1, DAN family BMP antagonist)
- FBN1 (fibrillin 1)
- PAPPA (pappalysin 1)
- LIMS1 (LIM zinc finger domain containing 1)
- TM4SF1 (transmembrane 4 L six family member 1)
- RAI14 (retinoic acid induced 14)
- PITPNC1 (phosphatidylinositol transfer protein cytoplasmic 1)
- HLA-B (major histocompatibility complex, class I, B)
- COL6A2 (collagen type VI alpha 2 chain)
- CDH13 (cadherin 13)
- TFPI2 (tissue factor pathway inhibitor 2)
- CANX (calnexin)
- SEMA5A (semaphorin 5A)
- SAMD3 (sterile alpha motif domain containing 3)
- TMEM158 (transmembrane protein 158)
- TMSB10 (thymosin beta 10)
- CCND1 (cyclin D1)
- UACA (uveal autoantigen with coiled-coil domains and ankyrin repeats)
- NALF1 (NALCN channel auxiliary factor 1)
- CLMP (CXADR like cell adhesion molecule)
- VIM (vimentin)
- COL3A1 (collagen type III alpha 1 chain)
- PRRX1 (paired related homeobox 1)
- ERRFI1 (ERBB receptor feedback inhibitor 1)
- AFF3 (ALF transcription elongation factor 3)
- TPM4 (tropomyosin 4)
- P4HA2 (prolyl 4-hydroxylase subunit alpha 2)
- HDLBP (high density lipoprotein binding protein)
- OXR1 (oxidation resistance 1)
- NPTX1 (neuronal pentraxin 1)
- ZEB1 (zinc finger E-box binding homeobox 1)
- NCKAP5 (NCK associated protein 5)
- PDE3A (phosphodiesterase 3A)
- MAML3 (mastermind like transcriptional coactivator 3)
- H1-0 (H1.0 linker histone)
- ARHGAP22 (Rho GTPase activating protein 22)
- PTMA (prothymosin alpha)
- RFX8 (regulatory factor X8)
- EXT1 (exostosin glycosyltransferase 1)
- DIAPH2 (diaphanous related formin 2)
- ASAP1 (ArfGAP with SH3 domain, ankyrin repeat and PH domain 1)
- MMP12 (matrix metallopeptidase 12)
- MAP1B (microtubule associated protein 1B)
- DNER (delta/notch like EGF repeat containing)
- SMURF2 (SMAD specific E3 ubiquitin protein ligase 2)
- IER3 (immediate early response 3)
- BTG1 (BTG anti-proliferation factor 1)
- STXBP5 (syntaxin binding protein 5)
- FSTL1 (follistatin like 1)
- ANKRD11 (ankyrin repeat domain 11)
- EIF1 (eukaryotic translation initiation factor 1)
- KIAA1549L (KIAA1549 like)
- ABI3BP (ABI family member 3 binding protein)
- PRSS23 (serine protease 23)
- SYNE1 (spectrin repeat containing nuclear envelope protein 1)
- LMAN1 (lectin, mannose binding 1)
- HLA-A (major histocompatibility complex, class I, A)
- MAP4 (microtubule associated protein 4)
- ATP13A3 (ATPase 13A3)
- FRMD4A (FERM domain containing 4A)
- TMSB4X (thymosin beta 4 X-linked)
- ITGA2 (integrin subunit alpha 2)
- HHIP (hedgehog interacting protein)
- INSIG1 (insulin induced gene 1)
- FOXP1 (forkhead box P1)
- WNT5A (Wnt family member 5A)
- CTSB (cathepsin B)
- COL5A3 (collagen type V alpha 3 chain)
- LRRFIP1 (LRR binding FLII interacting protein 1)
- SIPA1L3 (signal induced proliferation associated 1 like 3)
- ANTXR2 (ANTXR cell adhesion molecule 2)
- COL5A1 (collagen type V alpha 1 chain)
- ARFGAP3 (ARF GTPase activating protein 3)
- ARHGAP24 (Rho GTPase activating protein 24)
- RRBP1 (ribosome binding protein 1)
- LOXL2 (lysyl oxidase like 2)
- AEBP2 (AE binding protein 2)
- NAA16 (N-alpha-acetyltransferase 16, NatA auxiliary subunit)
- SASH1 (SAM and SH3 domain containing 1)
- SLC5A3 (solute carrier family 5 member 3)
- IQGAP1 (IQ motif containing GTPase activating protein 1)

Gene set: Pexidartinib (hydrochloride)_hTERT-HPNE
Pexidartinib (hydrochloride) perturbation in hTERT-HPNE cell line (Tahoe Therapeutics)
